GSE111247 0 V 4 TEMOZOLOMIDE HUMAN
Homo sapiens, Enrichr library RummaGEO DrugPerturbations 2025

Study: GSE111247
Set type: genes differentially expressed after treatment with a drug or compound
Resource: https://rummageo.com/

Up-regulated or higher (34):
- ACD (ACD shelterin complex subunit and telomerase recruitment factor)
- ADAM12 (ADAM metallopeptidase domain 12)
- ADAM22 (ADAM metallopeptidase domain 22)
- AIM2 (absent in melanoma 2)
- AKAP12 (A-kinase anchoring protein 12)
- ANKRD31 (ankyrin repeat domain 31)
- CALB2 (calbindin 2)
- CD109 (CD109 molecule)
- CHGA (chromogranin A)
- CRISPLD2 (cysteine rich secretory protein LCCL domain containing 2)
- CSF2 (colony stimulating factor 2)
- CTSB (cathepsin B)
- FOXRED2 (FAD dependent oxidoreductase domain containing 2)
- GPAT2 (glycerol-3-phosphate acyltransferase 2, mitochondrial)
- GPR22 (G protein-coupled receptor 22)
- GPR39 (G protein-coupled receptor 39)
- HOXA9 (homeobox A9)
- HTR3A (5-hydroxytryptamine receptor 3A)
- KPRP (keratinocyte proline rich protein)
- LCE5A (late cornified envelope 5A)
- MLEC (malectin)
- MYCBP2 (MYC binding protein 2)
- PLAU (plasminogen activator, urokinase)
- RIC3 (RIC3 acetylcholine receptor chaperone)
- SFRP1 (secreted frizzled related protein 1)
- SLC14A1 (solute carrier family 14 member 1 (Kidd blood group))
- SLC1A1 (solute carrier family 1 member 1)
- SLC35F2 (solute carrier family 35 member F2)
- TDRD15 (tudor domain containing 15)
- TFPI2 (tissue factor pathway inhibitor 2)
- THBS1 (thrombospondin 1)
- TUNAR (transmembrane neural differentiation associated intracellular calcium regulator)
- UBASH3A (ubiquitin associated and SH3 domain containing A)
- WDR87 (WD repeat domain 87)

Down-regulated or lower (41):
TBC1D26, SLC6A9, S100A10, SOAT2, CCM2L, ERG28, JDP2, CHAC1, HSD17B7, LPIN1, PNPLA3, FDFT1, INSIG1, UBC, PCK2, CYP51A1, PFN1, IDI1, NPAS2, HMGCS1, PSAT1, CTBP2, AARS1, FYN, SQLE,
FDPS, CKS1B, CYBA, MSMO1, DDIT4, RUSC2, LDLR, PRKAR2B, SH3TC1, TRIM62, SLPI, GRID2, MUC6, RAB33A, TSPOAP1, SH2D6
